Zikv Monocytes Activates Inflammasome GSE103114 1
Homo sapiens, Enrichr library RNAseq Automatic GEO Signatures Human

Study: GSE103114
Set type: genes differentially expressed between conditions of a GEO RNA-seq study

Up-regulated or higher (250):
CXCL3, THBS1, ITGA1, DDIT4, PFKFB3, DUSP6, ZNF697, RYBP, KYNU, SLC7A11, MB21D2, IL2RA, DCUN1D3, ACSL1, FNDC3B, NAMPTP1, RHOU, AHR, GAPT, CLEC4E, CHST15, MET, TNFRSF18, GSAP, AQP9,
CASP4, SUSD6, TNFAIP6, CD274, ELOVL7, MTF1, PSMA6, LPXN, ELK1, TNC, PNP, ZC3H12A, NECTIN2, MMP14, VAV1, TGFA, CCL4, GGT5, PIM3, NRIP3, MS4A7, RAC2, SLAMF1, SCARF1, FCAR,
SERPINB9, NCS1, GPR68, BCL3, MAP2K3, CD55, LAMB3, PLSCR1, DNTTIP2, TNIP1, FERMT2, ABCA1, IRAK3, ATP13A3, IL6, TRIB1, CAV1, HMGN2P46, COXFA4L3, RHBDD2, LILRB1, G0S2, MAMLD1, TRAF3IP2, CASP5,
LYN, PTPN1, SGPP2, TRGC1, CD300E, FCER2, HIF1A, ADA, CXCL16, PPIF, CCL3, ITPRIP, ACSL5, CCL20, CFP, WI2-1896O14.1, CH17-472G23.4, TANK, EMP1, LRP12, LIF, SLC2A3, GPR84, RNF19B, NRP1,
HIPK2, SLCO4A1, SLC5A3, SLC16A6, SQOR, PNRC1, SERPINB2, ANTXR2, DUSP4, MAPKAPK2, EHD1, SLC41A2, CCL2, RP11-153M7.3, MSANTD3, GRAMD1A, NAB1, SAMSN1, IL1A, CDC42EP2, SLC11A2, AC013461.1, HS3ST3B1, ABL2, CSF2,
MT2A, HK2, MMP1, RASGRP1, DDX60L, RUNX1, BCL6, MMP9, MTRNR2L2, CEBPB, RAB13, CD226, WTAP, SLC11A1, FOSL1, CD80, ACTN1, CCL3L3, PID1, PPP1R18, SLC3A2, N4BP3, CEP170, TXN, DUSP1,
ACSL4, EAF1, SIK3, NFKBIA, SMPDL3A, SNX9, FLOT1, TPM4, PPP1R15A, PIM1, TBC1D9, BTG3, IRAK2, NAMPT, HIP1, HIVEP2, PDE4B, RASSF5, BMAL2, LAT, SLC7A7, INHBA, PHLDA1, TLR2, TNIP3,
YRDC, ZSWIM4, N4BP1, SEMA6B, IL1B, PLK3, TIMP1, ETS2, NFKB2, STARD3NL, SOCS3, ADM, CRIM1, CHST2, ALOX5AP, TRGC2, SOCS1, MICALL1, CD82, CDKN1A, TP53BP2, IL19, SEMA4D, LCP2, SOD2,
CD93, HAS1, FCGR2A, NFKBIZ, RPGR, MMP19, SH3BP5, IL7R, PLAUR, PIM2, PSTPIP2, CLDND1, IL10, SRXN1, MTRNR2L3, PTX3, PPP3CC, THBD, ITGB8, CTSL, SLC25A37, AL109923.1, PTPN12, ICAM1, TMEM106A,
MCL1, PALM2AKAP2, VRK2, TRAF1, EREG, IER3, CXCL2, PTGS2, CSF3, FOSL2, SLC39A8, IL1RN, IDO1, ST3GAL1, AFDN, AP003419.11, MAFG, SLC43A3, DRAM1, CXCL1, UPP1, SSH1, SRGN, IL4I1, CXCL8

Down-regulated or lower (250):
ABCA7 ABCC5 ABI3 ACOT2 ADISSP ADORA3 AKNA ALDH2 ANXA4 APBA1 APBB1IP APEX1 APOBEC3C ARPIN ASB13 ASGR1 ASRGL1 ATG16L2 ATP2B4 ATP6V0D2 AVPI1 BMF BRI3BP BSCL2 C11orf21
C1orf162 CALHM2 CAMK1 CAMK1D CARD9 CAT CBFA2T3 CCDC88C CD101 CD163 CD180 CD22 CD302 CD36 CD84 CEBPA CEMP1 CIITA CIPC CLEC12A CLEC7A CLN6 CNPY3 COQ8A CORO1A
CRTAP CUEDC1 CXCR4 CYBRD1 DBP DDHD1 DEF6 DENND4C DGLUCY DHCR24 DIRAS1 DNASE2 DOK2 DYRK2 DYSF EBP EHMT2 EPB41 EPHB2 EPHB6 ESYT1 EVL FADS1 FADS2 FAM53B
FAM78A FASN FDFT1 FECH FES FGL2 FRMD4B FUCA1 GALM GATM GGA2 GIMAP1-GIMAP5 GIMAP4 GLB1 GPR34 GSTK1 GSTM4 HAGHL HDAC5 HES6 HGF HHEX HLA-DMB HMGB2 HS3ST2
HSD17B4 HVCN1 IDH2 IER5L INPP5D ITGA4 ITGAL ITM2B ITPKB JAML KCNAB2 KCNJ5-AS1 KIAA0513 KLHL30 LIMD1 LOXL3 LPAR5 LTA4H LY9 MAN2A2 MAP4K1 MARCHF1 MARVELD1 ME1 MFNG
MICAL1 MIF4GD MLEC MLPH MNDA MPPE1 MSR1 MTHFR MXI1 NACC2 NAPRT NCOA7 NFAM1 NHSL2 NLRP12 NREP NUDT16 NUP210 OGG1 OSBPL3 OTULINL P2RY11 P2RY8 PAK1 PALD1
PARVG PDE3B PECAM1 PER3 PIK3IP1 PLA2G15 PLCB2 PLEKHA2 PLXDC2 PLXND1 PPARGC1B PRAM1 PROC PRXL2B PSEN2 PTGFRN PWWP2B PYCARD RAB11FIP1 RAB11FIP4 RAB42 RAP1GAP2 RAP2B RGS12 RHOBTB2
RNF125 RNF166 ROGDI RP11-368J21.3 RP11-577H5.5 RPL7AP64 RPS6KA4 SCARB1 SCP2 SDS SECTM1 SERPINF1 SERPINF2 SETD7 SETDB2 SH2D3C SH3PXD2A SH3TC1 SIRPB1 SIRPB2 SLC16A5 SLC19A1 SLC26A11 SLC27A1 SLC29A1
SLC29A3 SLC37A2 SLC46A1 SLC46A3 SLC7A8 SNTB1 SORBS3 SPTBN1 SSBP4 ST6GAL1 STARD13 STMN1 STX10 SULF2 TAGLN TBC1D24 TBC1D4 TENT5A TESK2 TEX2 TFCP2L1 TIMP2 TLR4 TLR7 TM6SF1
TMC6 TMEM170B TMEM97 TMOD2 TMT1A TOR3A TRERF1 TRIM65 TSHZ1 TUBA1A UTRN VAMP8 VASH1 VCL VEGFB VSIR VWA5A WDR81 WWP1 ZBED3 ZFHX3 ZFP36L2 ZNF219 ZNF395 ZNF589
